# BB-83-ZM06_10uM

Organism: Homo sapiens
Source: Harmonizome dataset NIBR DRUG-seq U2OS MoA Box Gene Expression Profiles
Set type: drug perturbation
Association: gene-drug perturbation associations by differential expression of gene following drug perturbation
Measurement: gene expression by RNA-seq

Dose=10uM, 6-N-(4-methylsulfonylphenyl)-2-N-(pyridin-2-ylmethyl)-9-(1,3-thiazol-4-yl)purine-2,6-diamine, Tyrosine Kinase Inhibitors targeting FLT3 (Novartis, 11705637)

Increased expression (350):
FTL FTH1 GPX4 PHGDH EIF4EBP1 DDIT4 RPL28 SLC3A2 ID1 SERF2 RPL18A NNMT KRT4 BLVRB NUPR1 ATF4 MDK ECI1 ID3 RPS9 RPL13A RPL19 SLC1A5 RPS19 ASS1
RPLP1 RPLP2 SQSTM1 TNNI3 RPL37 MRPL13 HDAC5 MIEN1 RPL15 CRYAB KRT81 CEBPD NQO1 C1orf198 CHAC1 KRT18 ATP6V0B UBA52 PCK2 RPS2 PFDN5 RPS15 MZT2B ALKBH7 S100P
C12orf57 RPL18 SSR4 CLPTM1L NENF RPL10A LY6E FAU HAX1 RPL38 UXT AVPI1 RPL8 PHPT1 RPS10 RACK1 AKR1A1 TXNRD1 RPL36 RPL30 PTP4A3 NDUFB7 CTSL TRIM16 SUN3
SDC4 ETHE1 RPL35A COX5B RPS18 RABAC1 GSTP1 RPL4 ENO3 COX6A1 RPS11 FKBP9 EIF1 RPS27 BEST1 AKR1C1 UBB EEF1D SCAND1 RPS16 COX6B1 TMSB10 RPL29 SLPI ETFB
RSL24D1 S100A10 DDOST MT1E HCFC1R1 COX4I1 HINT2 TMEM258 SAA2 ABHD4 FES SLC25A6 SCARA3 RPS3 RPS15A IFITM3 KRT8 AKR1C2 TSEN15 RPL35 APOBEC3B ATRAID TMEM256 RNF187 SCG5
FAM234A MFAP2 FGF21 GRN PGLS UBC RNASEK SFTPA2 BLOC1S1 SERPINH1 RPL23 JDP2 POLR2G RPL7A PRAF2 RPS21 RPL27A ERGIC3 NAA38 TMEM219 CST3 POLR2L MSRB2 SLC7A5 GDF15
VPS28 RPL12 RPL31 RPL26 PLAC8 MZT2A PSME1 PIM3 CBX7 NAXE CD9 TRAPPC6A TIMP1 ANAPC11 RPL32 NDUFB11 RPL3 ATP5MC2 CLU SAT2 PCOLCE RPS25 IMPA2 GUK1 UBXN1
RPS8 NDUFA11 SCAMP3 RPSA CITED2 TMEM134 NBEAL1 RPL41 IFI30 ERP29 SNRPD2 GPAA1 RPL37A CIAO2B IMPDH2 PEX39 APRT PRDX5 PLCD3 ZNF32 SELENOW RPS17 ALDH3B1 WDR45 LRRC75A
TIMM17B TNFRSF12A SAMD11 RPLP0 IFI27L1 CDKN1C TMEM120B DYNLRB1 NOP53 PSME2 TMEM91 ECH1 GABARAP AIMP2 ERCC1 RPL11 EMD FKBP2 RPS7 C19orf33 TXNIP SESN2 NR4A3 POLR2J RPS4X
GRHPR LAMTOR2 RPS13 NME3 CHURC1-FNTB HMOX1 TAF10 SYNGAP1 NQO2 SYTL1 PARD6A PHB2 CDC20 NDUFA2 BSG PSAT1 NDRG1 UBL4A RPS27A CUEDC2 NDUFA3 C1QTNF12 TGM1 TSTD1 GET3
SLC7A7 C1QL1 HMGCL SEPTIN5 UQCR11 SMDT1 NDUFB4 CSTA DHRS3 AUP1 TMEM9 ABCB5 TRIB3 EIF3F ALPP SLC2A4RG HEXA SELENOP DOK7 STX10 MRPL52 SELENOM SLC48A1 RPS24 EIF3K
TMBIM6 ATP5IF1 NOSIP CHLSN MAGED2 DTX4 YIF1A MRPL51 AGPAT2 CEBPB SYNGR2 TMEM14C RPS29 PRDX2 PLXNB2 NDUFAF3 CNPY2 ZNHIT1 RNF181 YPEL1 ZKSCAN2 ANTKMT MRPL55 WBP1 NRTN
CD63 MYL9 WTIP CKB GSTM3 GOLT1A P4HTM AAMDC SLC7A11 LIN37 CCDC142 C1S AGPAT1 UPP1 CYGB RXRB RPL14 RPL9 GDAP1L1 PLAC9 GIT1 RTL8A MPST COX8A EFEMP2
FUT1 METTL26 FAHD2B IFI27L2 TLE5 PRDX4 ATP6V1F MS4A15 RBP1 LMNB2 PIKFYVE LAGE3 DGAT2 SMIM26 AURKAIP1 DXO EEF1B2 CACNB3 COX7C PSMG3 RFNG SPACA9 SEL1L3 LCN2 RNASEH2A

Decreased expression (347):
COTL1, KRT75, NF2, NDUFAF8, TGFBI, CNN3, IER3, KRTAP2-3, CALB2, TFDP1, SDF2L1, LAYN, PMEPA1, GLS2, JPT1, SUMO2, CAPN2, SCD, MSMO1, MTCH1, PFDN1, PSMD2, TGM2, DCBLD2, DNAJB1,
TPI1, HMGCS1, VPS72, PHLDA1, MAP3K7CL, REXO2, PGK1, MRPL14, PDXK, HNRNPA2B1, ETV4, HNRNPAB, FDFT1, JPT2, ARL4C, AMIGO2, MICAL2, DHCR7, TUBB, FRMD6, YBX1, EIF3B, LOC112694756, TMSB4X, DNAJC5,
RAN, AP1M2, EIF6, PKIB, MYEOV, SERTAD4, YWHAQ, FOXD1, MAPK1IP1L, TPM1, AFG3L2, LAPTM4B, CDC6, TAGLN, PDLIM7, PSMD8, PPP1CC, HSP90AB1, ENO1, RRM2, FTSJ1, ESYT1, MCAM, CAMK2N1, THY1,
PKM, TAC4, FEN1, TRIO, NEK6, SRMS, SRSF2, MICA, POTEF, ACO1, PRPF19, MYH9, FHL2, PPP2CB, FLOT1, TUBB6, PTPRF, LOXL1, PRELID1, CFAP58, CCL3L1, PDLIM1, MAGEA4, SZRD1, FASN,
ARFGEF2, FGF1, WDR1, HNRNPD, SERBP1, GNB1, SRPX2, JUN, BOP1, ANXA6, SEC14L1, UBASH3B, SRSF3, PLEKHG3, TMEM97, NUDT15, CMSS1, LDHA, VCP, SLC29A1, YTHDF1, ELAVL1, SPATS2L, CALM2, HRNR,
ITGAE, FRMD5, TBCD, DNAJB6, RRP36, RFTN1, PSMD3, DUSP7, DBNL, CLDN4, DNMT1, PHLDA2, ACTN1, DENR, BIRC5, PPIF, TAGLN2, DPYSL3, DCTPP1, SOAT2, SLC2A8, PPM1G, P4HA2, CNDP2, WNT5B,
VDAC1, ARPC2, CSE1L, RBM3, KCNMA1, LPIN1, MTDH, EVA1A, ANKFY1, SF3A1, EFTUD2, MAGEA12, KDM1A, SFXN3, AP2S1, RNPS1, MRFAP1, SNRPG, ABCF2, TGFB2, DYSF, CEP76, ATP6V0D1, FADD, MRGBP,
SRSF9, GTF3A, ADAM19, TUBG1, PTMA, TMCC1, CORO1C, DEF8, RUSC1, TAF13, EDARADD, ERG28, MCM3, ESPL1, PFKP, VAT1L, PSME4, FKBP1A, MAPK9, SMYD2, MRPS34, RAI1, USP39, ZBED11, GET4,
PALLD, IPO4, TRIP13, TPST1, SYTL3, OCIAD2, L1CAM, ERH, ADAMTS12, CNOT9, TUBA1B, LETM2, CAPN15, LYPD1, UBE2C, EIF4G2, COMMD9, RCOR3, PDIA6, NSUN2, KIAA1671, TLN2, MMP2, UQCRFS1, NMT1,
ZWINT, CNN1, GNG12, PPA1, MAN1A1, KRT34, COL1A1, MED10, NTMT1, ATOX1, ATP5MC1, CLIC1, AGO2, YWHAH, INHBA, COL4A2, SRRD, KPNB1, LIMS1, CTNNAL1, SOX17, EZR, NEDD4, WSB2, DNAJC8,
CCDC50, TMEM65, VOPP1, MLEC, UAP1, GRPEL1, SNX5, DHX9, IER5, PCBP1, LAMC2, KIF15, PARD3, TFG, PCSK7, CCNE1, GLO1, SAMD4A, DDAH2, TIMM13, YY1, TARDBP, ASL, NCOA3, USP5,
VBP1, NCS1, SSRP1, USP7, HNRNPU, TIMCC, LRRN1, FJX1, DEPDC1B, TAF9, DDX54, IL2RB, PRKCA, KLF6, SBDS, IER3IP1, PCYT2, OSBPL10, FKBP15, DNAJA2, DDX19A, TRIP12, ASXL1, LOC102724023, STAMBPL1,
FKBP4, MAP2K1, LMCD1, EIF5, TAFA5, PMPCA, DTL, LMBR1, FAM168B, ALDH9A1, NDUFAB1, ELAC2, MICOS10, ANLN, CYB5B, GJD3, POLR1B, CYCS, ACTG1, MYH10, MAGEA3, MRPL12, ADNP2, FTSJ3, GTF2F2,
INSIG1, CAPRIN1, TRA2B, RIC8A, EIF3I, GINS1, EPS15L1, ADNP, RBM39, PLEK2, CEP55, UBE2E3, ADORA2B, MED28, MRPL30, INCENP, TFRC, KCNN4, ANKRD2, ARF1, PSMD11, PKNOX1

Link: https://pubchem.ncbi.nlm.nih.gov/compound/11705637
